# CRCGN015_MCF10A.TP53.M_24H:P23

Organism: Homo sapiens
Source: Harmonizome dataset Carcinogenome Chemical Perturbation Carcinogenicity Signatures
Set type: small molecule perturbation
Association: gene-small molecule perturbation associations by differential expression of gene following small molecule perturbation
Measurement: gene expression by L1000 assay

dibenzo[a,h]pyrene 33.49 um perturbation at 24 h in MCF10A.TP53.M (Carcinogenome)

Increased expression (114):
CNRIP1, AMDHD2, CXCR4, AGL, PLCB3, KIF5C, ST6GALNAC2, SPTAN1, NOL3, CYP2W1, TBX2, BDH1, GRB10, HDGFL3, TIPARP, ZNF205, MLLT11, MORN1, EFNB1, ADRB2, TUT1, ALDOC, VRTN, SCT, GPR20,
PRKCD, LOC124907090, SLC6A11, ISCU, AKAP8L, RFX5, DUX4, DENND2D, AGR2, HOXC4, VCX3A, PTP4A3, DTX2, TOM1L1, SAMD14, POLL, PCYT2, RHBG, PDCD1, BIRC7, APOBEC3F, INPP1, BCL7B, SLC26A1, SPTBN2,
JMJD7, COQ4, CYTH3, ZBTB32, FUT5, IL13, LOC124907012, MNMIP1, MATN4, UNC5B, PRM2, NT5C, PKD2L1, EBF2, CHN1, OSGIN1, RAB40C, A4GALT, NCK1, TP53TG5, ACAD10, SNCG, GALP, MAP1S, PCDHB12,
PKD1, DCUN1D2, PARD6A, FLVCR2, HR, RAB3A, LAMC3, MBNL3, CREG1, IPO8, ADGRG2, TRIM25, OS9, PCDHB13, PHF13, UBA1, PHOX2A, CNTFR, ADGRB1, GPT, IL23A, TSR3, PRDM1, IFT57, CBX8,
GDAP1L1, TOLLIP, LAMA5, LOC105379278, NDN, IQSEC3, ATOX1, KLHL36, CATSPERZ, OLFML2B, DEF6, LOC124908558, RAPGEF1, KANK2

Decreased expression (85):
PSMG1 CDC25B PCNA BASP1 PSMB8 BAG3 HACD3 TMEM230 CD320 DDRGK1 IDH3B PSIP1 NSFL1C AP5S1 SNRPB MKKS ITPA SGK1 GNE PANK2 B3GNT3 CENPB MAVS CRNKL1 SNX5
SNRPB2 CELF2 S100A8 TIMP1 BTBD3 KDM3A UBOX5 VLDLR TCEAL4 HSPA1A KIF16B TSPAN5 PHLPP1 DECR1 CDS2 PLCB4 KRT14 DOCK1 NXT1 NOP56 SEC23B GOLGA7 SELENOW PADI2 SNCA
FOXJ2 GINS1 RNASE4 PLPBP RRBP1 BPHL RGS2 IDH2 PRPS2 RECK QSOX1 PABPC4 NCALD ENTPD6 ANXA1 BNC2 MTUS1 DSTN HLA-E ZNF133 CHST7 ZSCAN26 FKBP1C NMRK1 IFITM1
ATRN TGOLN2 ZNF337 TRIM68 HBG1 PSG6 S100A7 COG7 PPP4C EIF3G
